# CPC019 MCF7 6H-BRD-K00007652-10.0

Organism: Homo sapiens
Source: Enrichr library LINCS L1000 Chem Pert
Set type: genes differentially expressed after treatment with a drug or compound
Resource: https://clue.io/

Up-regulated or higher (75):
- CCL5 (C-C motif chemokine ligand 5)
- BOP1 (BOP1 ribosomal biogenesis factor)
- HMBS (hydroxymethylbilane synthase)
- CAPRIN1 (cell cycle associated protein 1)
- IL1R2 (interleukin 1 receptor type 2)
- GAR1 (GAR1 ribonucleoprotein)
- CCL25 (C-C motif chemokine ligand 25)
- GCLC (glutamate-cysteine ligase catalytic subunit)
- BLOC1S1 (biogenesis of lysosomal organelles complex 1 subunit 1)
- IQGAP1 (IQ motif containing GTPase activating protein 1)
- IPO9 (importin 9)
- PSG3 (pregnancy specific beta-1-glycoprotein 3)
- ABCA6 (ATP binding cassette subfamily A member 6)
- DNAJB4 (DnaJ heat shock protein family (Hsp40) member B4)
- FGF14 (fibroblast growth factor 14)
- GYS1 (glycogen synthase 1)
- AGO2 (argonaute RISC catalytic component 2)
- ATN1 (atrophin 1)
- PTK2B (protein tyrosine kinase 2 beta)
- ANGPT2 (angiopoietin 2)
- AQP1 (aquaporin 1 (Colton blood group))
- CD93 (CD93 molecule)
- ADH5 (alcohol dehydrogenase 5 (class III), chi polypeptide)
- MAP4K5 (mitogen-activated protein kinase kinase kinase kinase 5)
- HGD (homogentisate 1,2-dioxygenase)
- WNT6 (Wnt family member 6)
- CYB5B (cytochrome b5 type B)
- BLNK (B cell linker)
- ATXN1 (ataxin 1)
- ABCA5 (ATP binding cassette subfamily A member 5)
- PSMB10 (proteasome 20S subunit beta 10)
- ATP6V0C (ATPase H+ transporting V0 subunit c)
- HDGFL3 (HDGF like 3)
- PGGT1B (protein geranylgeranyltransferase type I subunit beta)
- EHMT1 (euchromatic histone lysine methyltransferase 1)
- XK (X-linked Kx blood group antigen, Kell and VPS13A binding protein)
- ATP5MG (ATP synthase membrane subunit g)
- GNL3L (G protein nucleolar 3 like)
- CAMK2B (calcium/calmodulin dependent protein kinase II beta)
- ABCF2 (ATP binding cassette subfamily F member 2)
- ITGB1BP2 (integrin subunit beta 1 binding protein 2)
- LAMA4 (laminin subunit alpha 4)
- ALPG (alkaline phosphatase, germ cell)
- DICER1 (dicer 1, ribonuclease III)
- DPM2 (dolichyl-phosphate mannosyltransferase subunit 2, regulatory)
- LEPR (leptin receptor)
- ATG12 (autophagy related 12)
- TRPM3 (transient receptor potential cation channel subfamily M member 3)
- CCDC144A (coiled-coil domain containing 144A)
- AKR1C1 (aldo-keto reductase family 1 member C1)
- OGT (O-linked N-acetylglucosamine (GlcNAc) transferase)
- GAPDH (glyceraldehyde-3-phosphate dehydrogenase)
- ZNF586 (zinc finger protein 586)
- HADHA (hydroxyacyl-CoA dehydrogenase trifunctional multienzyme complex subunit alpha)
- DNTTIP2 (deoxynucleotidyltransferase terminal interacting protein 2)
- ASMTL (acetylserotonin O-methyltransferase like)
- LYRM1 (LYR motif containing 1)
- AAK1 (AP2 associated kinase 1)
- TGFBR2 (transforming growth factor beta receptor 2)
- DMAC2 (distal membrane arm assembly component 2)
- PIGH (phosphatidylinositol glycan anchor biosynthesis class H)
- EIF4B (eukaryotic translation initiation factor 4B)
- LHCGR (luteinizing hormone/choriogonadotropin receptor)
- CARMIL1 (capping protein regulator and myosin 1 linker 1)
- DEFB1 (defensin beta 1)
- PRR16 (proline rich 16)
- MARS1 (methionyl-tRNA synthetase 1)
- ATXN10 (ataxin 10)
- FUBP1 (far upstream element binding protein 1)
- GNAQ (G protein subunit alpha q)
- RAB11FIP2 (RAB11 family interacting protein 2)
- NUSAP1 (nucleolar and spindle associated protein 1)
- HESX1 (HESX homeobox 1)
- MACF1 (microtubule actin crosslinking factor 1)
- KCND3 (potassium voltage-gated channel subfamily D member 3)

Down-regulated or lower (26):
ADAM18, APOE, ASF1B, ATG9A, ATP1B1, ATXN2L, CREB3L1, DISC1, DSP, DYNLL1, ELK4, HFE, HMOX1, HNRNPF, LOC220594, LPGAT1, NTRK2, PPAN, PSMA7, RPL23AP32, SEC23A, ZNF107, ZNF451, ZSCAN12, ZSCAN16,
ZYX
